# CHEK1 knockdown 96h HT29

Organism: Homo sapiens
Source: Enrichr library L1000 Kinase and GPCR Perturbations
Set type: genes differentially expressed after knockdown, knockout, mutation or overexpression of the named gene
Resource: https://clue.io/

Up-regulated or higher (300):
RER1, SART3, OMG, USP9Y, RPP25, CRYAA, SLC25A20, WRNIP1, SEMA7A, ADAMTS2, ATF1, SCAND2P, ASCL3, CYTH3, INE1, AIRE, GPATCH8, NUCLEOLIN, RPL37, TEX11, H4C4, GRIN2B, PTK6, ZBTB11, ALX3,
AIMP2, ADAMTS5, PPM1B, OTUD4, LHFPL2, UBR7, PROC, GSK3A, ZNF160, PSORS1C1, PCID2, BTN2A2, DYM, RPL35, CEACAM3, TRBC2, LSM4, RSRC2, PRELP, ABCG1, ATP5F1D, SHC1, INSRR, AMBN, PLS1,
POLR1B, CASP9, RPL7, LIAS, ICOSLG, SND1, TIAM1, METTL25B, COLEC10, PPP2R1A, CYP1A1, FLJ20712, ADH1A, HLA-F-AS1, KDM4D, NYX, SLC25A4, RDH8, MRPS7, FOXI1, WDR55, POM121L2, SERPINA3, COLQ, CHD4,
MAMLD1, EGR2, COL1A1, RPS15, GPR85, POLR2I, FGF16, FHIP2B, ADPRH, MRM1, FTSJ3, KCNJ4, ADH6, HOOK1, SLC25A46, RPL23A, EIF2S2, LMO4, ENOPH1, CBL, SCD, ITGB4, SPG21, FASLG, PRKCA,
FOXD2, RINT1, CCDC40, COL4A1, PHF20, KCNMA1, PKIG, PRRG3, AGFG1, DUX4L8, CD68, USP2, PDE4C, HSPA6, TNXB, RPL30, TTTY15, FKBP14, NENF, SLC66A2, FGF22, GP9, GADD45G, KDM6B, ENY2,
ELL2, TREX2, KLHL26, SMG8, TRIM46, PIGF, ZBBX, HMGN2, RPL28, IGHG1, SYDE1, SERPINC1, BMP10, EFHC2, RPLP2, YY1, TRIM14, MAP9, KLHL18, IKZF1, NOL7, PEX16, FAM114A2, NAT2, TMEM94,
SCLY, HIVEP2, CD5, RPL32, SIGLEC7, PROZ, TOMM40, PMFBP1, RPS3A, CD3G, ABL1, TRIM15, CTSE, ATP4B, ALOXE3, CPT2, RPS12, TUT7, RPS18, STXBP1, ERBB4, GRK2, TM9SF2, KPLCE, GP2,
ANGEL1, MTERF3, TWNK, DHCR7, BICD1, MAP2K3, OR2S2, ANKRD10, CEP104, ASCC3, NGLY1, EEF1A1, MAK16, HPR, STK24, ATF7, RPS23, CPVL, FLJ11710, ACAA1, MIR9-1HG, NAAA, COA7, PNP, PDHX,
PDE7B, TF, HMGXB3, BTN1A1, FBXO22, COBLL1, MCTP2, LAMB3, RBFA, DIP2A, KIR2DS5, SLC25A37, PDCD5, HSF4, LGALS4, TPT1, URB2, ZZEF1, INTS3, KRT38, DDAH1, MGAT4B, GRIA3, SCUBE3, WNT8B,
ETF1, FSHB, COQ4, ANKZF1, TTC38, POLI, IPO4, METTL5, RRP12, B4GALT7, HLCS, MAPKAPK5-AS1, GJB3, NPHS1, HDLBP, MAP2K5, RPL27, RPL7A, RPS13, ENTPD6, C22orf31, DCTPP1, WDR59, KIAA0753, KIR2DL1,
SNAPC3, PBLD, H2AC25, ZBTB7B, VPS4B, STK10, RPRD1A, MAGEA8, CMKLR1, RPL41, NUDT7, IL3, CIB2, DGKI, TPD52L2, HSD17B7, PRDX2, KCNH4, JARID2, ARHGAP28, DNASE1L2, MAP3K13, DCAF7, FOXD1, RACK1,
KIF1A, RPS10, DHX38, OR3A3, MTUS2, BAP1, HPD, CHST5, BTBD8, TMCO6, SOX11, ST8SIA1, GRB10, SLC6A13, CD22, BTN3A1, TLR4, DCUN1D1, HCRTR1, PDE3A, GRM2, HSPA12A, ITPKC, GABRQ, RPGR

Down-regulated or lower (300):
ABCB4, ACBD4, ADAM23, ADRA1A, ADRA1D, AGBL5, AKAP5, ALDOAP2, ALG12, ALMS1, ANAPC15, AP1S2, APBB3, API5, APPBP2, ARHGAP1, ARID1A, ASXL1, ATP2B3, ATP8B3, ATXN7L1, BCL2L1, BIRC5, BLCAP, BLVRA,
BMP4, BRDT, BRIP1, BSCL2, BTN2A3P, BUB1, C8A, CAMK2G, CATR1, CBARP, CBLB, CCDC25, CCDC81, CCDC86, CCNA2, CCT6B, CD44, CDC25A, CDC45, CDK13, CDX4, CENPN, CEP41, CGGBP1, CHEK1,
CLCNKB, CLDN5, CLIC4, CNGB1, CNTFR, CNTLN, COL13A1, COMMD9, CPSF1, CSRP1, CST2, CYP2A7P1, CYP2E1, CYP2U1, DCLRE1B, DCTN1, DDX25, DDX28, DENND2A, DIP2C, DIRAS2, DKFZP586I1420, DLD, DNAJC13, DOCK10,
DSTYK, E2F8, ELAC1, ENTPD2, EPB41L4A-DT, EPN1, ESRRG, EXOSC1, FABP2, FILIP1L, FMO6P, FOLH1, FPGS, FXN, G6PD, GABRR1, GAN, GBE1, GDNF, GMEB1, GNA13, GNPDA1, GPR15, GPR161, GPRIN2,
GRM1, GSN-AS1, GSPT1, H3C6, HACD3, HEXA-AS1, HGFAC, HIF1A, HLA-DRB4, HMGCS1, HMGXB4, HSBP1, HSPB1, HTR7P1, ID2B, IFNA2, IFNB1, IFT140, ILK, ILRUN, IMPG2, INCENP, ITGB8, KAT7, KCNAB3,
KDM1A, KIAA1654, KLHDC10, KLHL1, KLK13, KLK15, KRT4, LBR, LIMK2, LINC02249, LMO1, LOC400084, LOC646934, LZTS1, MAPK13, MAPK4, MAPK8, MAPK8IP3, MATN3, MBL1P, MBOAT7, MEIS2, MGA, MGAT5, MKLN1,
MKRN7P, MPIG6B, MROH9, MTMR1, MTNAP1, MTNR1B, MUC1, MUC7, MYH13, MYOM2, N4BP2L1, NAT8B, NEUROG1, NFRKB, NHLH2, NMUR1, NSDHL, NSG2, NTN1, NUP160, NUSAP1, OPRM1, OR10C1, OTOF, P2RY2,
PAFAH1B1, PBRM1, PCBD1, PCBP3, PCDHA2, PCDHA5, PCDHB1, PCDHB8, PDCD1LG2, PDE6A, PFDN1, PGAM1, PGRMC1, PHAF1, PICALM, PIN1P1, PKD1, PLEKHG6, PLEKHH3, PLK4, POU3F4, PPIP5K1, PPT2, PREB, PRKAA2,
PRO2964, PROSER1, PRUNE1, PSD4, PSTPIP2, RAB3GAP2, RAD51, RBBP9, RBL1, RBM17, RFNG, RFXAP, RNF146, RNF220, RNH1, RPL35A, RPP30, RUNX3, SAXO6, SCN11A, SDK2, SEC22A, SF3A3, SFRP4, SGSM2,
SH3GLB1, SHANK1, SHARPIN, SLC19A4P, SLC24A1, SLC25A30, SLC26A6, SLC2A4, SLC35F2, SMARCD1, SNRPN, SOX12, SOX30, SP1, SPAG7, SPATA31C2, SRP9, SS18L1, STMN1, STRN, SUPT20H, SYK, SYN1, SYNGR3, TAS2R14,
TBC1D22B, TCL6, TGFBRAP1, TIMCC, TIMELESS, TKTL1, TLR8, TMCO1, TMEM160, TNIP1, TNK2, TOGARAM1, TOX, TP63, TPGS2, TPO, TPSAB1, TPSB2, TRAFD1, TRBV10-2, TREH, TRMU, TRPC3, TRPC7, TTC21B,
TTTY2, TUBGCP5, UBIAD1, WDR70, WDR76, WIPF2, WNT6, XPO6, YEATS4, ZBTB14, ZC2HC1A, ZCCHC4, ZKSCAN8, ZMYM4, ZNF154, ZNF175, ZNF185, ZNF267, ZNF614, ZNF654, ZNF771, ZNF79, ZNF821, ZNF839, ZP2
